Organism: Homo sapiens
Source: CM4AI KOLF21J CRISPRi Gene Perturbation Atlas, Harmonizome

Up-regulated genes (229):
A4GALT ABI3BP ABTB3 ACSL6 ACTL7B AKAP3 AKR1C2 ALX4 AMH AMZ1 AP5S1 APOC2 ARMC12 ASB7 ATP5MGL BGN BMP8A BTBD16 BTNL8 C10orf95 C11orf91 C2CD4A C3AR1 C4orf33 C4orf50
CCDC159 CCDC180 CCNA1 CCNI2 CCR6 CD38 CD70 CDC20B CDK20 CEACAM8 CEP350 CERKL CFAP61 CFAP74 CHAC2 CLEC3A CLIC3 CLIC5 CMPK2 CMTM2 CNGB1 COL19A1 COL20A1 COXFA4L3 CRB1
CRYGS CSTL1 CYP2F1 CYP2J2 DLK1 DLK2 DOK7 DRC7 DUSP13B DUSP9 DYNAP EDAR ELF4 ENKUR EOMES ERICH6B EXOC1L F2 FAM180A FAM221B FCER1G FCRLB FGF16 FGFBP2 FLI1
FMO1 FRK FRMPD1 GABRD GAD2 GALNTL5 GALR2 GBX2 GGA2 GNG8 GUCY2F GXYLT2 H2BK1 HHIPL2 HLA-DMB HSPB2 ICAM4 IFNK IHO1 IL17B ING2 INSYN1 ITGAL KCNE1 KCNF1
KCNK12 KLHL24 KLHL35 LAMB4 LAMP5 LOC114841035 LRRC38 LRRC56 LYST MAB21L2 MAP3K19 MAPDA MAPK7 MAPK8IP3 MAST1 MBOAT4 MCIDAS MIPOL1 MROH5 MRPS27 MSX1 MTTP MYCT1 MYEOV MYH7B
MYL10 MYO1G MYT1L NACA2 NHLH1 NHLRC4 NIBAN3 NPIPB15 NXPE4 NXT2 OC90 ODAPH OR51I2 OTOA OVGP1 PBOV1 PCDHB10 PCDHB12 PCDHGA11 PCDHGB2 PDYN PEAR1 PIK3R6 PLAC8 PLD6
POLG POLR3B PRF1 PRKCH PROKR1 PRPF8 PRR29 PTGDS PTP4A1 PXDC1 RAB3IL1 RAG2 RBP2 REEP6 REPS2 RGPD4 RGS4 RHCE RIMBP2 RLBP1 RLF RNF113B RTL9 RUFY4 SDSL
SERPINA10 SERPINB5 SERPINB9 SGCG SGPP2 SHMT2 SIGLEC7 SLA2 SLC10A4 SLC34A3 SLC39A5 SLC47A2 SLC52A1 SLC7A10 SLCO2B1 SMPD3 SPACDR SPATA31H1 SPATA45 SPATS1 SPDEF STYXL2 TACR3 TAL2 TBXA2R
TEKT5 TLE2 TMEM114 TMEM273 TMEM86A TMEM98 TMPRSS11D TNFRSF6B TREX2 TRIP13 TSC22D2 TSLP TSNAXIP1 TSSK1B TTC16 ULBP1 UTS2B VCAM1 WFDC8 ZCCHC12 ZMYND12 ZNF285 ZNF334 ZNF441 ZNF556
ZNF662 ZNF711 ZNF717 ZNF92

Silenced gene: BRI3
